Organism: Homo sapiens
Source: Enrichr library LINCS L1000 Chem Pert
Set type: genes differentially expressed after treatment with a drug or compound
Resource: https://clue.io/

Up-regulated or higher (169):
RAD50, POLR1C, GLRX3, UTP14A, DDR2, AASS, CAPN10, ADAMTS7, SPAG7, ARHGAP35, CCL18, CA14, PKP3, AQP1, SLC37A4, CUL2, DCN, CSNK2A1, CHI3L1, CHD1L, LAP3, ABCF2, CEP72, CA4, PWP1,
EGFR, SZRD1, ELF5, AP2S1, BCLAF1, JUN, NMI, JPT2, OGFOD3, RAC2, PRCP, CDKN1C, MPIG6B, AKR1B1, VWA7, BAHCC1, HNF4G, ATP2B1, HTT, SH3BP5, DDX28, CRELD2, ATP6V1C1, ABCA5, RBM26,
HLF, HNRNPA3, PNP, CACNA1I, HCG4B, FGF5, PPIL2, HCFC2, PHKG2, ODR4, CCND2, BCL7C, FRY, B4GALNT1, UBQLN2, CAMSAP1, BIN1, C1orf116, EPS8L1, FAM153A, ATP11A, LINC00597, RFC5, AK2, EPHA2,
ACTN1, ARHGEF3, AMDHD2, CARMIL1, ANGPTL2, CHD8, EN1, C1QA, INKA2, FAM149B1, C1QB, ARHGAP33, REG1CP, CA7, AOC4P, GPR107, CXCL13, AURKA, NR1H2, GINS2, FOXF1, DYRK2, CACNG4, KCTD5, ACAN,
REEP5, EI24, STUM, CPS1-IT1, CYTH1, DYRK4, NR4A1, SEC23A, TCERG1, CEP104, APEH, FDFT1, ADRA2A, TAF1A, HDAC6, P4HA2, APOE, RASA1, CACNA1G, FAM174C, RNF167, NPR2, IL4R, ANKRD10, CSTF2T,
CD44, ATP2B4, FUT4, DPM2, PSME2, CACNG5, ASIC2, THEMIS2, HGD, CREG1, NABP1, CTBP1, NFIB, CYP3A7, CCL25, ATP2B3, COL2A1, GTF2E2, H2BC4, ELAC2, NOS3, CLDN7, BAG4, HEMK1, BAP1,
CCDC6, ABCA6, CCDC59, DKK3, PTPRF, KIF5C, GPR22, AIRIM, PAN2, HIRA, C11orf71, FZD8, COPZ2, GPC1, BLVRB, ADCYAP1, EDEM3, NALF1, HLA-DOA

Down-regulated or lower (77):
ELK4, AKAP13, NPEPL1, IFT122, APRT, CPA4, GART, ALDOB, BRD3OS, MAP2K2, PTK2, IGHM, TOX4, COPB2, NBR1, HSPH1, DDX47, CASP3, DTYMK, FOXO4, FZD9, MACF1, CTSD, NCR3, CRISP2,
HUS1, H3C12, CLINT1, HAND2, MNAT1, FHL1, ZPBP, MELK, NUDT18, HILPDA, BACE2, REEP4, ICAM3, GPAA1, ERG, RFX5, CYP2E1, RFC5, HOXD10, FKBP1A, PLCB3, ADD3, DMAC2L, INF2, PIK3R4,
EML3, CDC25B, CRY2, SPRED2, SKIC2, DSP, AKR1C3, PFKL, SINHCAF, HFE, LDLRAP1, COG7, MTMR7, JMJD6, WSB2, RREB1, EPHX2, WNT7A, GRK2, KDSR, PAK6, TMEM258, ETF1, CDK1, MEIS3P1,
CENPC, RBM48

Set: CPC018 HT29 6H-cycloheximide-10.0
